Organism: Mus musculus
Source: Enrichr library RNAseq Automatic GEO Signatures Mouse
Set type: genes differentially expressed between conditions of a GEO RNA-seq study

Up-regulated or higher (249):
Cdc42ep5, Cldn5, Cdkn2d, Dclk1, Epb41l1, Pik3cg, Plat, Afap1l2, Pik3ap1, Ndrg1, Clec1b, Ezr, Il33, Rarres2, Ankrd63, Smagp, Col16a1, Marcksl1, Lmna, Txnip, Klf14, Ly6e, mt-Nd1, Fau, Dync2h1,
Arfgap3, Nipal4, Scd2, Sdc1, Fam149a, Mtus2, Ddc, Tram2, Slc7a8, Igfbp3, Gja4, Mindy1, Gas1, Irx5, Prodh, Ly6g6f, Stradb, Ctsl, Slc2a4, Ddx3y, Ccpg1, Prr13, Rcan2, Nrk, Mafb,
Lrrc32, Bnc1, Aldh1b1, Cachd1, Dop1b, Col1a1, Homer3, Mt2, Pcsk5, Map7d1, Apoe, Pdgfra, Basp1, Nr2f2, Cav3, Dcn, Slc14a1, Slc17a9, Scube3, Arhgef3, Spon2, Emcn, Cebpd, Rcn3, Tbc1d10b,
Mad1l1, Sparc, Lonp1, Atosa, Ifit1bl1, Clcf1, Aftph, Hey1, Myc, S100a11, Gm3164, Edn2, Tshz2, Treml1, Cox6a2, Pf4, B9d2, H1f0, Lmo4, Ildr2, Bcl11a, Alox12, Slc4a3, Ctsh, Dnajc30,
Scand1, Spsb4, Tnni2, Ssbp4, Ldb2, Rps15a-ps7, Apela, Cdkn1c, Sdc4, Gimap6, Plvap, Tcf21, Tyk2, Akt1s1, H2-T22, Lox, Scrn1, Kcne3, Dtx4, Tmem45a, Faap100, Sh2d3c, Upk1b, Doc2g, Ptgr3,
Eps8, Galnt2, Itga8, Daam2, Myrf, Pcdhga3, Cep164, Peg10, Ctnna2, Trp53i11, Smoc1, Gp9, Mgat4b, Lrrn4, Crocc, Mmp23, Cyp2s1, Pycard, Ip6k2, Ppdpf, Egr1, Bckdk, Ctsf, Rubcnl, Tcaf2,
Rp9, Cd200r1, Stxbp1, Clip3, Parn, Gorab, Gsdmd, Upk3b, Loxl1, Wdr35, Fndc4, Mgat1, Itga4, Rgs2, Rsph3a, Gng2, Oplah, Mpst, Cdh24, Tmem254, Igfbp2, Tmem151a, Pln, Iqgap1, Rbp1,
Igsf10, Prl2c3, Arhgef5, Creb3l1, Mid1ip1, Kcne5, Retreg1, Zfhx3, Gm13394, Pcolce, Actn3, Lipg, Tsc22d4, Trim62, Cox8b, Irx6, Igfbp5, Card10, Fam171b, Lcp1, Grina, Gbp8, mt-Nd6, Lhx9, Mab21l2,
Aldh1a1, Fanci, Ptn, Camk1, Ifitm3, Snrk, Dlk1, Maged2, Hs3st3b1, Garem2, Gng11, Elk3, Col6a1, Pter, Rhoh, Prn, Sowahd, Dapp1, Sh3tc2, Tubb1, Cavin2, 2310022B05Rik, Mb, Myo1d, mt-Co2,
Mrc2, Fxyd1, Tubb3, Slc7a4, Lratd2, Wdr93, Sgk1, Npepl1, Ubxn10, Mt1, Sgip1, Ackr5, Stk26, Atp6-ps, Insig1, Fam131a, Ucp2, Cited1, Gja5, Atp2a1, Zfp36l1, Rnf145, Sost, Gnb2

Down-regulated or lower (250):
Slmap, Gm12397, Armh3, Gm42957, Gtf2e1, Arel1, Ktn1, Cd44, Gm3055, Kbtbd8, Cenpf, Dstn, Nup205, Mis12, Zfp760, Mdn1, Osbpl6, Nup155, Rnf24, Tagln, Cep192, Rtl1, Gm14399, GM20721, Prps1l3,
Ppp1r3f, Tube1, Pakap, Tmem260, Atad2, Bpnt1, Cog3, Npm3, Ensa, Pdzd8, Numb, Phtf2, Mapk11, Gem, Prmt3, Zfx, Spata13, Dnaja1, Abra, Klhl23, Hsph1, Errfi1, Ano1, Tex30, Dcph1,
Tspan12, Pwwp3b, Prss23, Vcam1, Myh11, Ccdc137, Mphosph9, Vbp1, Flnc, Zfp868, Serpinb9b, Alox8, Gfpt2, Rbm6, Rrm2, Tyro3, Atp11b, Ahsa2, Gk, Aspm, Epha4, Col22a1, Bcat1, Hif1a, Rel,
Plac8, Tmtc4, Htt, Slc15a4, Sema6a, Ccne2, Rrp12, Mis18a, Gemin6, Gm11451, Gfm1, Ckap5, Ing3, Fkbp4, Tekt5, Chordc1, Magel2, Zzef1, Pgap1, Osbpl5, B3galnt2, Chek1, Krabd3, Rab17, Zfp939,
Ptar1, Atp8b1, Tra2a, Trim16, Mycn, Kpna3, Ncoa4, Creb3l2, Slc18a2, Tlcd4, Zfp874a, Tnpo2, Hs6st2, Sacs, Gtf2h2, Pdlim3, Sh3bp5l, Zfp84, Col12a1, Pcm1, Ranbp2, Ccnb1, Ppil3, Skil, Eml4,
Gm4366, Nptx2, Ahcyl, Itga2, BC055324, Swap70, Zfp711, Psmc6, Naa30, Fhl1, Ctps1, Gca, BC017643, Cep350, Zfp655, Pi16, Zcchc12, Polr1a, Mtap, Hsd17b11, Chsy1, Tbx20, Lin28a, Dnajb4, Ank3,
Haus3, Dnajb1, Zdbf2, Zfp142, Nop58, Lsm12, Sstr5, Cnn1, Hspa1a, Lman2l, Trappc13, Smad4, Pld6, Cep128, Islr, Trpc3, Pitrm1, Slc36a4, Cct3, Bub1, Rbm26, Ppp1r17, Tmem50b, Hspd1, Arid4b,
Atf3, Tex15, Phrf1, Gm10309, Timm8a1, Cck, L2hgdh, Klhl21, Clk4, Cacybp, Agk, Hspa4l, Rad51, Zbtb38, Pnn, Lmod1, Slc66a3, Krit1, Rcsd1, Trnt1, Nrg1, Zfp955b, Usp45, E2f3, Pcgf5,
Clk1, Etl4, Ankrd1, Hsp90aa1, Zfp322a, Spats2l, Gm17137, Snap25, Scoc, Pagr1b, Six4, Gm10251, Ppat, Hspa2, Qtrt2, Gxylt1, Nebl, Zdhhc13, Larp4, Fubp1, Spire1, Prc1, Alg6, Lclat1, Wasf3,
Rpe, Gm12191, Atf6, Bop1, Ncoa7, Gm44503, Hspa8, Eif3a, Capn6, Mob1b, Itga9, Slc9a6, Stard3nl, Cytl1, Col2a1, Aste1, Mcm10, Cdkn2aip, Ankrd16, Piezo1, Dhx29, Acaca, 4921524J17Rik, Cttnbp2nl, Irgc

Gene set: Rna-Seq Tbx5Ua Knockdown Mice GSE93357 1
Study: GSE93357
